Organism: Rattus norvegicus
Source: Enrichr library TG GATES 2020
Set type: genes differentially expressed in rat or human cells and tissues after a compound
Resource: https://toxico.nibiohn.go.jp/english/

Genes (137):
- Acaca (acetyl-CoA carboxylase alpha)
- Adipor2 (adiponectin receptor 2)
- Akr7a3 (aldo-keto reductase family 7 member A3)
- Apoa4 (apolipoprotein A4)
- Apol7a (apolipoprotein L7A)
- Apol9a (apolipoprotein L9a)
- Arhgap24 (Rho GTPase activating protein 24)
- Arhgef26 (Rho guanine nucleotide exchange factor 26)
- Arrdc3 (arrestin domain containing 3)
- Bcar3 (BCAR3 adaptor protein, NSP family member)
- Bmp4 (bone morphogenetic protein 4)
- Ccdc125 (coiled-coil domain containing 125)
- Ccn2 (cellular communication network factor 2)
- Ccnd1 (cyclin D1)
- Cdkn1a (cyclin-dependent kinase inhibitor 1A)
- Cdpf1 (cysteine rich, DPF motif domain containing 1)
- Chd9 (chromodomain helicase DNA binding protein 9)
- Cidea (cell death-inducing DFFA-like effector a)
- Cish (cytokine inducible SH2-containing protein)
- Clec4f (C-type lectin domain family 4, member F)
- Cpb1 (carboxypeptidase B1)
- Csnk1g3 (casein kinase 1, gamma 3)
- Cxxc1 (CXXC finger protein 1)
- Cybb (cytochrome b-245 beta chain)
- Cyp1a2 (cytochrome P450, family 1, subfamily a, polypeptide 2)
- Cyp3a9 (cytochrome P450, family 3, subfamily a, polypeptide 9)
- Dapk1 (death associated protein kinase 1)
- Dhx58 (DEXH-box helicase 58)
- Dio1 (iodothyronine deiodinase 1)
- Dusp6 (dual specificity phosphatase 6)
- Eepd1 (endonuclease/exonuclease/phosphatase family domain containing 1)
- Efna1 (ephrin A1)
- Egr1 (early growth response 1)
- Ephx1 (epoxide hydrolase 1)
- Eva1a (eva-1 homolog A, regulator of programmed cell death)
- Exph5 (exophilin 5)
- Fgl2 (fibrinogen-like 2)
- Fzd1 (frizzled class receptor 1)
- Fzr1 (fizzy and cell division cycle 20 related 1)
- G0s2 (G0/G1switch 2)
- Gadd45g (growth arrest and DNA-damage-inducible, gamma)
- Gck (glucokinase)
- Gdf15 (growth differentiation factor 15)
- Glcci1 (glucocorticoid induced 1)
- Gpd2 (glycerol-3-phosphate dehydrogenase 2)
- Grb7 (growth factor receptor bound protein 7)
- Grem2 (gremlin 2, DAN family BMP antagonist)
- Gsta3 (glutathione S-transferase alpha 3)
- Gstm3 (glutathione S-transferase mu 3)
- Gzma (granzyme A)
- Hes1 (hes family bHLH transcription factor 1)
- Hhex (hematopoietically expressed homeobox)
- Hmox1 (heme oxygenase 1)
- Homer1 (homer scaffold protein 1)
- Ifit2 (interferon-induced protein with tetratricopeptide repeats 2)
- Ifit3 (interferon-induced protein with tetratricopeptide repeats 3)
- Inhba (inhibin subunit beta A)
- Insig2 (insulin induced gene 2)
- Irf2bp2 (interferon regulatory factor 2 binding protein 2)
- Irf7 (interferon regulatory factor 7)
- Irf9 (interferon regulatory factor 9)
- IRGM1
- Irs3 (insulin receptor substrate 3)
- Isg15 (ISG15 ubiquitin-like modifier)
- Klf10 (KLF transcription factor 10)
- Klf2 (KLF transcription factor 2)
- Klf3 (KLF transcription factor 3)
- Klhl25 (kelch-like family member 25)
- L3hypdh (trans-L-3-hydroxyproline dehydratase)
- Cdk1 (cyclin-dependent kinase 1)
- LOC100910973 (uncharacterized LOC100910973)
- LOC684841
- Loxl2 (lysyl oxidase-like 2)
- Lpl (lipoprotein lipase)
- Lrat (lecithin retinol acyltransferase)
- Ly6e (lymphocyte antigen 6 family member E)
- Mafb (MAF bZIP transcription factor B)
- Marcks (myristoylated alanine rich protein kinase C substrate)
- Mgp (matrix Gla protein)
- Ms4a6a (membrane spanning 4-domains A6A)
- Mx1 (MX dynamin like GTPase 1)
- Myc (MYC proto-oncogene, bHLH transcription factor)
- Nceh1 (neutral cholesterol ester hydrolase 1)
- Net1 (neuroepithelial cell transforming 1)
- Nfe2 (nuclear factor, erythroid 2)
- Nfil3 (nuclear factor, interleukin 3 regulated)
- Ngdn (neuroguidin)
- Nqo1 (NAD(P)H quinone dehydrogenase 1)
- Nr0b2 (nuclear receptor subfamily 0, group B, member 2)
- Nrip1 (nuclear receptor interacting protein 1)
- Oas1a (2'-5' oligoadenylate synthetase 1A)
- Osbpl11 (oxysterol binding protein-like 11)
- Otub2 (OTU deubiquitinase, ubiquitin aldehyde binding 2)
- Pctp (phosphatidylcholine transfer protein)
- Pde4b (phosphodiesterase 4B)
- Pdgfrb (platelet derived growth factor receptor beta)
- Pdp2 (pyruvate dehydrogenase phosphatase catalytic subunit 2)
- Pilra (paired immunoglobin-like type 2 receptor alpha)
- Pla2g2a (phospholipase A2 group IIA)
- Plxna2 (plexin A2)
- Popdc2 (popeye domain cAMP effector 2)
- Ppp1r3b (protein phosphatase 1, regulatory subunit 3B)
- Prox1 (prospero homeobox 1)
- Rapgef4 (Rap guanine nucleotide exchange factor 4)
- Rarb (retinoic acid receptor, beta)
- Reep6 (receptor accessory protein 6)
- Rsad2 (radical S-adenosyl methionine domain containing 2)
- RT1-S3 (RT1 class Ib, locus S3)
- Rtp4 (receptor (chemosensory) transporter protein 4)
- Sema6a (semaphorin 6A)
- Serpine2 (serpin family E member 2)
- Slc17a3 (solute carrier family 17 member 3)
- Slc25a25 (solute carrier family 25 member 25)
- Slc35a5 (solute carrier family 35, member A5)
- Slco1a4 (solute carrier organic anion transporter family, member 1a4)
- Slfn2 (schlafen family member 2)
- Slfn5 (schlafen family member 5)
- Smarca4 (SWI/SNF related BAF chromatin remodeling complex subunit ATPase 4)
- Stard13 (StAR-related lipid transfer domain containing 13)
- Stat1 (signal transducer and activator of transcription 1)
- Tbc1d9 (TBC1 domain family member 9)
- Tfrc (transferrin receptor)
- Thoc5 (THO complex subunit 5)
- Tle1 (TLE family member 1, transcriptional corepressor)
- Tlk1 (tousled-like kinase 1)
- Tmcc3 (transmembrane and coiled-coil domain family 3)
- Tmem9 (transmembrane protein 9)
- Tnfaip3 (TNF alpha induced protein 3)
- Tsc22d1 (TSC22 domain family, member 1)
- Usp18 (ubiquitin specific peptidase 18)
- Vrk1 (VRK serine/threonine kinase 1)
- Wsb1 (WD repeat and SOCS box-containing 1)
- Xiap (X-linked inhibitor of apoptosis)
- Zeb2 (zinc finger E-box binding homeobox 2)
- Zfp189 (zinc finger protein 189)
- ZFP750
- Zfp90 (zinc finger protein 90)

Set: 14d KC
